# GSE233647 4 V 6 DOCETAXEL HUMAN

Organism: Homo sapiens
Source: Enrichr library RummaGEO DrugPerturbations 2025
Set type: genes differentially expressed after treatment with a drug or compound
Resource: https://rummageo.com/

Up-regulated or higher (1411):
ZNF397, KYNU, HORMAD2, METTL3, ANXA2R, MEGF8, CLIP4, RPL4, ALX1, STAT6, TBX4, SERPINI1, TMEM135, NOB1, RCOR1, DENND5A, ZFAND6, LMCD1, MPPE1, UCHL5, RAP1B, ZFP82, UBE2G1, RPL17-C18orf32, ZNF680,
SUMF2, ZFP69, CDC123, TJP2, SHC1, MSL1, NSUN2, ZMYND8, SRSF12, ASPH, B4GALT1, PRDM13, SERPINH1, BCL2L13, C1GALT1C1L, ZFP42, SNX6, FOXK1, BATF2, TKTL1, SLTM, CAVIN2, RPL37, EXOSC2, CGREF1,
TP53, GSTM1, FBXO17, GRHPR, PRKD2, KCNH8, MEGF9, MARK3, PCDHGC3, CHUK, BRIX1, TRAPPC6B, ETV5, CIC, SEPTIN10, TMEM123, ZCCHC8, ESCO1, PSMA6, SFMBT2, APOC1, STK24, PRDX1, SMAD4, TPRA1,
ARID4B, SPAG5, TMF1, MYL12A, F2RL2, XPOT, FKBP5, TAF15, OXER1, NSUN5, XXYLT1, NOLC1, GTF2I, OPTN, TBL1XR1, GPC1, SEC62, SCN9A, GNG4, MOGAT2, CACNB1, YWHAG, ZFP28, ZBED11, TAOK3,
TMEM41B, STAT3, SLC27A2, TBK1, ACOT4, CNTROB, NEMF, RBMS2, BNIP2, FAM219A, B3GALNT2, CCT5, CTTN, THAP7, ADAM9, SLC35B2, FKBP11, CYBRD1, PAQR7, SGPP1, ST6GALNAC3, GALC, CTSK, ZNF300, PTPN12,
METAP2, PRPF4, KIF2A, NCS1, MYBL1, EIF4B, ERLIN1, ITFG1, LYPLA1, PLEKHS1, MTF2, ZNF382, LRP12, DNAJA4, NKX2-4, HNRNPC, TXNRD2, IARS1, GOLM1, PI4K2B, PDE4D, PFAS, HMGN4, TPGS2, METAP1,
TOR1AIP1, NPTN, KLHL8, CLN8, VCP, OSR2, SERPINB9, EID2, MRPS30, UTP14A, NPL, DNAJC21, CHST3, GARS1, PPP1CB, MEX3B, SEC11A, SDF2, BSG, EGR1, ZNF226, CNTNAP3C, UBXN10, G2E3, BARHL2,
AGBL2, GLG1, METTL17, SLFN12, VMP1, MYO3A, DNAJB12, ITSN1, PBX3, CRYZ, GPNMB, ZBTB37, EIF4A2, PSMC3IP, MTMR9, MAK16, HLA-B, FYTTD1, KITLG, TMX1, RUMY3, H2BC12, CDH24, ZFAND5, PIEZO1,
ELP2, HDGFL3, CDKN2A, CCDC90B, PAIP1, CASC3, GNA15, UPP1, SNW1, VCPKMT, EIF4E, EMG1, ESYT3, HIC2, CHD7, TEDC1, ZNF544, MBD4, MAP10, CSGALNACT2, OCIAD1, CADPS2, FANCC, RPS20, SCRN1,
POLE2, APBB2, PFN2, BRD9, L2HGDH, HELLS, RUSC2, TP53I3, ECE1, ECHDC3, IRAK3, PPWD1, TBC1D30, CAMK1D, STING1, SLC35G2, ABCB6, BRMS1L, MAP3K10, ABCD4, STOML2, RECK, GTPBP2, P3H4, ANKH,
XAGE1A, HOXB8, DCUN1D5, GRAMD1B, OSMR, CEP170B, RASSF3, FLT4, BAZ1A, TAF3, NAP1L5, RAB38, ETF1, ANP32E, NKX2-1, ZNF276, NCEH1, P3H2, WDR20, VEZT, ZBTB10, ARMCX2, ZNF235, SLCO2A1, H1-2,
SLC30A9, SREK1IP1, KIAA1328, FOSL2, SCFD1, EREG, CCDC3, SEPTIN7, THBS1, B3GLCT, TUFT1, AADAC, ZNF655, TTC5, RACGAP1, ANKRD1, RO60, PRTG, ARHGEF2, POU4F1, P2RY1, SRSF8, LOC102724560, HEYL, CHTF8,
PCDHGA5, PSMC1, INTS12, BLTP2, SLC47A1, AATF, TAPBPL, RNF138, PGAP1, CELF2, PDF, PRSS23, BCL6B, FAM76B, CALHM2, TUSC3, PAFAH1B2, MCL1, IMPACT, ALDH3A2, XPR1, CPM, PAXBP1, SRGAP2C, DONSON,
UCHL1, FOXL2NB, P3H1, KIF23, CSKMT, MARS1, WDR18, SLC75A1, PYGL, AMFR, MELK, NRAS, NGF, DNM1, PCDHA2, SLC39A6, PON3, FANCG, LHX1, HTATIP2, HACD4, USP44, TOR1AIP2, ZNF607, UBXN2B,
ZNF502, NEK7, AKAP17A, RPRD1A, WDR73, C9orf40, HABP4, ABHD3, GRID1, AKR1B1, ZNF793, NAGLU, MARVELD1, NINJ2, MYPN, PLOD2, CASP10, CTDSP2, WDR62, ARPC5L, KLF13, RIMOC1, FECH, MYO19, ENPEP,
BCL9L, PEX26, MAPRE2, KLC1, ABHD17A, RBM17, TEAD1, ZNF268, RNF167, FGFR1, ANXA1, HERPUD2, SIGMAR1, ANKRD9, MED15, ATP6V0A1, LZTR1, TMEM108, DTD2, PNMA2, JDP2, METTL16, ATP10A, MINDY1, DEPDC1B,
ELOVL7, PDE8A, BMERB1, DNMBP, RNLS, CCNI, NDC80, ARMCX4, CNBP, RDX, ZNF583, GPX3, NETO2, ARL6IP1, HDIP1, ENTR1, GULP1, ZIC4, LDAH, AP1M2, CES2, CXXC1, REXO2, USP6NL, PRMT2,
NFKBIA, ERAP2, TM6SF1, OSTM1, ZNF747, LATS2, INTS1, CCDC77, LARP4B, ARHGEF39, AMACR, CEP55, SNRPA1, MSRB3, ALKBH8, TRUB1, VAV2, ZSCAN12, ZNF582, ZNF883, NUMBL, NCK1, CENPV, IFNAR2, CDK9,
YAP1, ARHGEF17, ATXN2, PTPMT1, STAT4, TMOD3, FOXJ1, ASL, ZNF568, DEPDC1, STARD3NL, CCDC17, KCNK3, MAPKAP1, MAFK, PRMT3, ULK3, SLC4A4, MTRR, MCTP2, TRAF4, ARHGAP5, ZRANB1, ICA1, XK,
SSH2, MMP15, KCTD19, RCHY1, EIF4H, SLC38A4, MAP7D3, CREBZF, H1-0, CLIC6, HEXA, SH3KBP1, ZNF239, CRACR2A, RASGEF1A, KRABD1, NCOA7, NXN, YY1, FOXL2, MAP2K3, DDX43, DHX36, MAPK8, AKR1E2,
DAW1, LSM14A, TRIM6-TRIM34, TRAM1L1, NIP7, COCH, CEP164, SLC2A1, BDNF, ZNRF2, PDE4A, TMEM106A, MFAP2, PPP1R12A, SYT12, TNFRSF1A, FJX1, ATL3, TRAPPC13, AP3D1, OXCT1, BNC1, TXNRD1, DBF4, TSPAN14,
HENMT1, UTY, CEMIP2, SOX17, QPCT, AFAP1L1, PPP2R3C, PAQR9, VPS35L, SNX13, NGRN, PLEKHH3, KAT2A, RIMS2, TMEM267, SUSD5, ZDHHC18, RNF41, CTBP2, HNRNPUL1, ZNF518A, PALS1, ZBTB41, ZNF570, SPATA31H1,
EHBP1L1, ZNF283, DMAC2L, SPART, HBEGF, ANKRD18A, PRKCQ, WASF1, DCTN2, FAM135A, ZNF875, ZNF585B, LYN, NR0B1, PROSER3, SMAD2, SEL1L3, MBIP, BCAT1, ZNF560, TNFAIP1, USP18, NUP42, STAT5B, PHETA2,
SRD5A1, NEK9, ITGA5, MMP1, ZNF84, CCDC82, CACUL1, CGGBP1, ZNF285, IGF2BP1, PVR, ZFP37, HYCC2, SLC16A3, POFUT2, CHRNB1, RFK, AVL9, PTPRE, POLGARF, CHSY1, LIN9, MORF4L1, SOS2, OSBPL11,
NUP54, TIMM17A, TXNRD3, DMRTA2, ZNF146, GNPDA2, LONRF1, SLC25A21, MT1A, GOLPH3, RAB21, DPP8, PCSK7, ID2, TAF7, JADE1, FAM131A, ANGPTL4, COL4A1, CARD16, MTA1, TNFSF9, NUBPL, SACK1G, USP25,
ITGB5, NAPRT, PCDHB7, SPATS2, GHR, ACVR1B, ABL1, GSTO2, NFKB1, HYCC1, SEC14L6, MATCAP2, LIPH, ZNF572, TCF24, MBD1, VLDLR, STAMBPL1, TARS1, TEX15, GOSR1, TRIP13, ZFP36, NUDT19, LRP10,
TRNP1, CBX3, FBXO45, CPSF2, TMT1B, DPY19L3, ZNF383, PGAP4, RC3H1, RAB7A, WSB1, TNRC18, BTG3, SETD3, IGF2BP3, HERC6, NFIA, SS18, AGTPBP1, VPS41, AP4S1, TOR1A, MCU, CEBPD, HOXD9,
BRI3BP, MTFR1, CMIP, ACADVL, RSPRY1, SCO1, CFAP251, NBR1, HFE, SPTLC1, U2AF1, CUTC, TRIM16, BPNT2, URI1, ANO4, ELOF1, ATP1B3, CCT8, ATP10D, SFR1, IFT80, ATAD1, GADD45G, DNAJB11,
USP22, EPDR1, UGDH, GOLIM4, TUBB6, TMEM68, FAM120AOS, ACBD5, KCTD20, RRAD, PTPDC1, PLPP2, ALDH1L2, KMT5A, SMNDC1, ASCC1, CCDC184, TRPC1, TTC33, RMP24, PKN2, NMD3, TMEM215, ARL6IP5, SUN1,
VIM, ZNF155, LTA4H, RBM24, MMUT, PRC1, NLN, SGSM2, FAM177A1, ZWILCH, UROS, ARF6, FEM1B, PAWR, NNMT, HLA-C, NOL6, RMI1, ACAA2, ALDH2, UBE2K, PPP1R26, GLDC, NAAA, PSMA4,
SLC25A37, PTPN9, ZNF311, ADAM17, TOR1B, DAPK1, HOXB7, USP32, B4GALNT1, TDRD5, DNAJB14, QSOX2, TRAPPC8, ZBTB35, NIBAN1, TMBIM6, MPV17L, FKBP9, RHOBTB3, COL18A1, HKDC1, ETFA, ARPC5, PLEKHA8, NIPAL2,
ZNF599, LGR4, PSME3, ADH5, UBE2D3, ERBB2, COPS2, SH3BGRL, RPS4Y1, TPST1, SFTPA2, GNB4, CNOT6L, CAVIN1, GADD45B, SEPTIN14, HNRNPH3, DENND1A, DLC1, ATP1B1, RASAL2, RGS3, EAPP, PELI1, ALDH16A1,
ARHGAP40, CCDC169-SOHLH2, CYBB, HLA-DQA1, ZKSCAN7, ZNF546, FOXE1, ZNF367, EOGT, PAQR3, ZSWIM6, PROS1, ZNF219, HMCES, IVNS1ABP, HIKESHI, RPN1, CAVIN3, KRT7, SLC7A11, AIMP1, MCMBP, CRKL, RXYLT1, TMSB4Y,
ZNF140, NRIP3, TPM4, SLC71A2, SMIM15, KBTBD2, LIAT1, FBXO4, GATM, NKAPD1, SRP54, ABCC2, HNF1B, GPX7, CDKL1, NADK2, MAN2A1, HSPA13, PRR19, CARS1, ZNF418, PLEKHG4B, ANP32A, CHCHD7, OSBPL9,
CDK17, CTSL, NT5E, KIAA0319, CNOT7, PCMTD1, SLCO2B1, AP1AR, CYP4F11, UMPS, POGLUT3, GALNT14, STAT5A, FAM120A, PIGX, HPSE, MTMR12, BKGD, GCLC, AGPAT5, RGS20, DAAM2, MYEF2, H1-10, SLC6A6,
DDX3Y, TWIST2, DUT, EED, DQX1, SKAP2, RNASEH1, CRAT, PIAS2, TIPIN, PKN1, AGFG1, INA, PNMA1, IKBIP, CSNK1E, MEIOC, EI24, PICALM, SRXN1, SUB1, EDIL3, ZNF829, MAPK6, DDIT4L,
RALGAPA1, PCDHB5, TBCE, SKA1, CASZ1, RAB5C, EID1, MTERF4, CDK2, MYO7A, ZIC1, CKB, SYDE1, DNAJC6, MCUB, MIER2, SV2A, CDC73, PPIC, MAP7D1, CAMK2D, IL10RA, PPY, MINPP1, LMO3,
ERI1, CDKN2C, LIN7A, ZNF354C, KCNQ3, DGKG, VSIR, EGLN1, EIF4G1, CXADR, U2SURP, HPDL, APLP2, SLC19A3, DNAJB4, LRR1, NTN4, PCDHB6, BMPER, DHX58, SUSD1, FBH1, HECW1, BTBD10, ZBTB38,
APEX1, GDE1, GALT, EFNA5, APP, KLB, BCL11B, LMNB2, PAFAH1B3, PPP1R1C, TPM3, PLEKHG2, KLHL7, ZNF229, TRMT1L, TFPI, PDCD10, RPSA2, RAD23B, UBASH3B, PPP1R3B, BICDL1, HAPSTR1, CABYR, PTBP3,
LIMCH1, SETD6, FKBP14, PPP1R14A, NOVA1, SIN3A, UNC13B, MYL12B, PRH1, TLCD2, NEDD4, PPP3CA, SDHA, MYCBP2, PSAT1, CFLAR, EME2, PTEN, FDFT1, NCBP2AS2, EIF5, CYP24A1, AREG, TAF1D, VAPA,
NQO1, STRN3, ZNF420, SLC6A3, MEX3C, NOTCH3, ZMAT1, MEF2D, UNKL, ZMIZ2, B4GALT6, ZNF567, ACAD11, KCNAB3, SPTSSA, ZNF718, CYBA, GGPS1, TLE4, PCDHB2, KRR1, SCARB2, MITF, ECT2, NAP1L1,
CLDN1, KCTD9, TMPO, THEM4, CWC27, STEAP1B, PPM1B, KIAA1614, TAX1BP1, OXLD1, ID3, FUBP1, ANTXR1, ABHD4, ENOPH1, ADCY8, SLC7A5, SNX1, SACK1A, TNFRSF10D, SLC9B2, H2AC19, PIP5K1A, PLEKHG4, RASL12,
NEFM, ULK2, PCDHGA7, OCLN, POPDC1, PDCD6, ATPSCKMT, NUP155, PCDHA6, ERRFI1, EBNA1BP2, MLLT3, FZD6, ANKRD11, PLS1, GTF2A1, FGF12, GPX8, TOX4, MOCOS, NUDT4B, RHBDD3, ARHGEF19, SLC16A5, ARHGAP4,
PPP2R5C, COQ8B, ATP6V1E1, BASP1, ZCCHC7, MDGA2, NRG4, IL6ST, CISD2, LONRF2, CTIF, CIB2, ZNF280A, GGNBP2, THEM5, MTHFD2, VIPAS39, HSD17B11, SYT1, SOWAHC, APOBEC3F, HES7, ABCB4, KIF21A, HECW2,
AARS1, GAREM1, SEC23A, SPG7, ICAM1, PAFAH1B1, NKX2-5, RB1CC1, MAFG, GNB5, CCNB2, CSTB, USP14, JOSD1, PCYT1A, BIRC2, DAZAP2, AKAP10, ANKRD34B, DCAF6, NSMAF, TOR4A, C1RL, RAB3IP, USH1C,
ACCS, LMBRD2, MRPL32, MARCHF4, G3BP2, ZNF790, SIL1, RNF168, EPM2AIP1, BMAL1, CA13, PARP6, MCPH1, EXO5, FAF1, GTPBP4, AGER, GCLM, NIT1, HMGCS1, EIF1AY, TNNI3, HNRNPA2B1, LSR, SPSB4,
NUDT4, RASEF, NCSTN, CNRIP1, ARK2N, ZNF470, TENT4A, NMT2, DDX39B, SF3B3, ZNF879, EXOC3, PCDHA3, DNAAF2, DPH7, GLCCI1, GATA2, ZNF558, ADAM22, IL1RAP, NUDT5, ARHGAP17, RSPO3, BACE2, WDR59,
NECTIN1, ZFP30, GRK3, BRDT, SET, DKK3, RUBCN, DSG2, CHST15, PPP1R3C, PLAG1, PITX2, SPPL2A, B3GNT5, ZDHHC2, SGMS2, SWI5, ADAM10, PNKD, PAX9, SRGAP2B, SLC3A2, HRNR, SHCBP1, ZSCAN18,
SLC39A8, KDM5D, CCDC188, ZNF569, NQO2, POU6F1, EHD2, ARHGEF26, LTK, ELOVL6, LBX2, RNF212, ZNF232, CYP4F3, RBM7, LAMC1, CLDN23, RANBP1, ATF4, HOXC10, PRKAA1, NCLN, CTNNA1, NECAB1, THOC7,
MDM2, GLS2, ABHD15, TIMELESS, TLCD1, ST3GAL2, DMTF1, NFE2L2, RBBP8, YARS1, RPL22L1, RUVBL1, JAKMIP3, PFKP, APBB1IP, RFLNB, NEIL3, SECISBP2L, PIGS, MFF, CCNB1IP1, LHFPL3, SEMA3E, TRAPPC10, ZNF512,
ZP3, FAABTP, PRSS51, RNASEL, DIPK2A, SESN3, QNG1, ARSJ, MRPL15, SDR42E1, CARNMT1, ZNF302, CD2AP, RELL1, SWAP70, PPP4R3A, ADPGK, SLC25A40, UGCG, EMB, MORF4L2, NPRL3, TLR6, FMNL3, RBMS1,
STOM, POLR2M, TEP1, OSGIN1, C5orf22, VPS37A, IFI27L1, TCEA1, C8orf88, NKX2-8, UCP2, TMEM259, CENPK, FLII, PTGR1, ZSCAN30, MELTF, RAB2A, PHF12, ZNF24, UBA5, MIDN, TRIM59, CCPG1, CRIM1,
TMLHE, SMIM14, IGFBPL1, H2BC21, RASGRF2, RHOF, PRXL2A, PLBD1, GSR, PNN, GPAT3, STX11, CFL2, TLK1, FGD6, CSNK1A1, PHF19, CHMP1B, TXNDC12, TMEM245, VAMP1, IGF1R, ODR4, CCDC169, SLC17A8,
NTN1, RNPEP, MYO1E, IBTK, ZYG11A, DROSHA, SMC4, ARMCX1, GCNT3, SLC38A10, WIPF1, FBXL5, UBA3, ATP6V1H, FCGR2B, PRORP, MICU1, SATB2, INO80C, TFR2, ABCA3, GJB7, CT83, RSKR, SHOC2,
DPY19L1, LY6K, DMKN, PFKFB3, MT1E, BMP5, PSMD11, ZNF585A, PSTPIP2, RFX5, H2AZ1, NAT8, DCLRE1A, STK31, GNAQ, PELO, CCDC142, TOMM20, SLC10A4, HOMER2, DSC3, MTA3, EXTL2, NECTIN2, GALNT1,
SDCBP, DEPDC7, CD164, USP9Y, RAB31, DBNL, TMEM44, SLC6A17, PPP1R2, DIP2A, PHF21A, SGTB, EID3, SEMA3C, TNFAIP2, LIG4, CRK, FAM24B, KCNQ5, ADAMTS12, RAB2B, AASDHPPT, CCNK, JTB, PRAF2,
STK32A, HNRNPD, PRPSAP2, BTN3A2, QRFPR, DENND5B, TMTC3, ZFY, SLC12A8, PRTFDC1, DIMT1

Down-regulated or lower (1242):
AARD, ABCA1, ABCD1, ABHD10, ABHD5, ABTB3, ACAA1, ACAP3, ACBD3, ACE, ACKR3, ACOT7, ACOX1, ACOXL, ACP7, ACSF2, ACSL1, ACSL3, ACSS1, ACSS2, ACTN1, ADAM19, ADAM8, ADAMTS1, ADARB2,
ADCK5, ADGRB1, ADGRB3, ADGRF1, ADGRG1, ADGRL2, ADO, ADORA2B, AFAP1, AFF2, AFF3, AGA, AGAP5, AGFG2, AGMAT, AGR2, AGTR1, AIF1L, AK1, AK5, ALDH1A3, ALDH4A1, ALDH7A1, ALG12, ALOX5,
ALPL, ALX4, AMDHD2, ANGPT1, ANK1, ANKLE1, ANO1, ANO10, ANO9, ANPEP, ANXA10, ANXA11, ANXA6, ANXA7, AOX1, AP2A1, AP3M1, AP4M1, APLN, APOBEC3C, APOBEC3G, ARAP3, AREG, ARF1, ARHGAP39,
ARHGAP6, ARHGDIB, ARHGEF4, ARHGEF7, ARID5B, ARL4C, ARL8B, ARMC10, ARMH4, ARPC1A, ARPC1B, ARPP21, ARSD, ARV1, ASAH2B, ASB9, ATAD3A, ATF5, ATG5, ATG7, ATL1, ATP1A3, ATP2B4, ATXN10, ATXN7L1,
AUTS2, AZIN1, B3GAT1, B3GNT3, B3GNT7, B4GALNT4, BAHCC1, BAIAP3, BCAR3, BCL11B, BDKRB2, BEND5, BET1, BEX2, BEX4, BHLHA15, BHLHE40, BHLHE41, BIK, BLCAP, BMAL2, BMP2, BMP4, BMP7, BNC2,
BRINP2, BTBD3, C12orf75, C1orf116, C1orf174, C1QTNF1, C2CD2, C3orf18, C3orf70, C5orf46, C6orf118, C6orf132, C8orf33, CA12, CA5B, CA9, CACNA1H, CADM2, CALB1, CALM1, CALR, CAMK2G, CAMKK1, CAMKV, CASKIN2,
CAV1, CBFA2T2, CBLN1, CBX2, CCBE1, CCDC136, CCDC47, CCDC69, CCDC71L, CCDC9B, CCN3, CCND2, CCNI, CCNL2, CCNY, CCRL2, CD164L2, CD24, CD302, CD40, CD44, CD55, CDA, CDH11, CDH13,
CDH15, CDH19, CDH2, CDHR3, CDK1, CDK11B, CDK14, CDK18, CDK5RAP1, CDYL2, CEMIP, CENPL, CENPU, CENPVL3, CEP104, CEP41, CERS4, CFH, CHAMP1, CHCHD1, CHMP2B, CHMP4B, CHRDL1, CIART, CILP2,
CIMAP3, CISH, CKAP4, CKMT1A, CKMT1B, CLASP1, CLCN4, CLDN11, CLDN4, CLMP, CMPK2, CNKSR2, CNRIP1, CNTFR, CNTN1, CNTNAP2, COG2, COL13A1, COL1A1, COL22A1, COL27A1, COL5A1, COL6A1, COL6A2, COL6A3,
COL8A1, COL9A3, COPS6, COQ8A, CORIN, CPA4, CPA6, CPAMD8, CPLX2, CPNE1, CPNE3, CPOX, CPQ, CPSF1, CPSF4, CPT1B, CPVL, CR2, CRABP2, CREG2, CRELD2, CREM, CRMP1, CRNKL1, CRTAP,
CRY1, CSE1L, CSF3, CSPG4, CSRP2, CTNNBIP1, CTNNBL1, CTNND2, CTPS2, CTTNBP2, CUEDC1, CUL2, CXCL1, CXCL6, CXCL8, CYB561, CYFIP2, CYP51A1, DAGLA, DARS2, DCAF12L2, DCAF4, DCBLD1, DCC, DCLK1,
DCTD, DDX27, DECR1, DEF6, DENND2A, DENND2B, DFFB, DGAT1, DGAT2, DGKE, DHRS2, DHRS3, DIO3, DIRAS1, DKK1, DLG5, DLGAP4, DLX1, DLX5, DNAAF3, DNAH2, DNAJB1, DNAJC11, DNAJC2, DNAJC9,
DOC2B, DOCK2, DPF3, DPP3, DPP4, DPYSL4, DRD2, DRG2, DSCC1, DSEL, DSTN, DTX4, DUSP4, DUSP7, DUSP9, DVL1, DYRK3, DYSF, EBF4, ECD, ECHDC1, EDA, EDNRA, EEPD1, EFNB1,
EFNB2, EFNB3, EHF, EIF1AX, EIF2D, EIF3E, EIF4E3, ELAVL2, ELMO2, EML1, EMP1, EMX1, EN2, ENC1, ENTPD2, EPAS1, EPB41L1, EPB41L3, EPCAM, EPGN, EPHA1, EPHA3, EPHA8, EPHB2, EPHB4,
EPHB6, EPHX2, EPN3, ERCC6, ERCC6L, ERGIC2, ESM1, ESRP1, ESRRG, ETNK2, EVA1A, EXOC1, EXT1, EYA1, EYA2, EYA4, F2R, FAAP20, FABP4, FABP5, FAM107B, FAM13C, FAM149A, FAM149B1, FAM43A,
FAM78B, FAR2, FBLIM1, FBLN1, FBXL16, FBXL7, FBXO32, FCHO1, FGD1, FGF13, FGFBP1, FGFR1OP2, FHIP1A, FHL2, FITM2, FLRT3, FN1, FOSL1, FOXA2, FOXF1, FOXF2, FOXL1, FOXP1, FOXQ1, FOXRED2,
FRAT2, FRMD3, FRMPD4, FST, FSTL1, FSTL3, FTSJ3, FUT8, FXYD3, FYB1, FYN, FZD2, FZD8, FZR1, G0S2, GAA, GABRA3, GABRA5, GABRB3, GABRG3, GAL3ST4, GALNT15, GALNT3, GALNT6, GALNT9,
GAMT, GAP43, GAS1, GDPD5, GFPT2, GFRA1, GFUS, GIGYF1, GJB2, GJB6, GLB1L2, GLB1L3, GLI3, GLIPR1, GLIS1, GLRB, GLYATL2, GM2A, GMDS, GNAO1, GNG11, GNG2, GNG7, GNL3L, GNPDA1,
GPC2, GPC3, GPC4, GPC5, GPC6, GPM6B, GPR153, GPR156, GPR161, GPR3, GPR87, GPRC5B, GPRC5C, GRB10, GRHL2, GRIN2B, GSDMD, GTF3A, GTPBP3, GUCY1A1, GUCY1B1, GUK1, GXYLT2, GYG2, H3-3B,
H3C7, HAGHL, HAS2, HAS3, HDAC11, HDAC9, HEBP1, HEBP2, HHIP, HID1, HIVEP3, HMGA1, HMGA2, HMGN2, HOMER3, HOOK2, HOXA9, HOXB13, HOXD13, HS3ST3A1, HS3ST3B1, HS6ST2, HSD17B7, HSP90AA1, HSPA1A,
HSPA1B, HSPB1, HSPD1, HSPH1, HTRA3, ICOSLG, IER2, IFI16, IFI30, IFIT2, IFITM3, IFNLR1, IFT22, IFT57, IGF2, IGFBP4, IGFBP5, IGSF9, IKBKE, IL13RA2, IL17RD, IL1B, IL20RA, IL33, IL33R,
IL7, IL7R, ILF3, IMMT, INAVA, INHBA, INHBB, INPPL1, INSR, INSYN2B, INTS13, IQCJ, IQSEC1, IRS1, IRX2, ISL1, ISM1, ISOC2, ITGB4, ITGB8, ITGBL1, ITPKB, ITPRID2, JAG1, JPH1,
KALRN, KAT6B, KCNB1, KCNG1, KCNH2, KCNH8, KCNIP3, KCNJ12, KCNJ2, KCNJ8, KCNK1, KCNK2, KCNK6, KCNMA1, KCNN2, KCNQ2, KCNU1, KCTD12, KCTD8, KDR, KHDRBS3, KIAA0040, KIF21B, KIF3C, KIFC2,
KIRREL3, KLC3, KLHL20, KLHL21, KLHL42, KLK5, KLK6, KRT15, KRT6A, KRT6B, KRT75, KRT81, KRTAP4-16, KRTAP5-10, L1CAM, LACTB2, LAD1, LAMA4, LAMB1, LARGE1, LARS2, LDHD, LDLR, LEF1, LGALS3BP,
LGI2, LGR5, LHX5, LINGO1, LINGO2, LOC102724023, LOXL1, LOXL4, LPAR1, LPAR5, LPIN3, LPL, LPXN, LRATD1, LRATD2, LRCH2, LRCH4, LRRC14, LRRC4B, LRRC8E, LRWD1, LTBP1, LXN, LYPD1, LYRM1,
LZTS1, MAGED2, MAGED4, MAL2, MAN1A1, MAN2B1, MANF, MAP2K6, MAP3K4, MAP4K4, MAP7, MAP9, MAPK13, MARCKS, MARCKSL1, MATN2, MAVS, MCF2L, MCM7, MED21, METRN, METTL13, MEX3A, MIB2, MICOS10-NBL1,
MIMS2, MIPEP, MKX, MLPH, MMP1, MMP9, MMRN1, MND1, MOB3C, MOSPD3, MPC1, MPND, MPP3, MPRIP, MRPL18, MRPL35, MRPS16, MRPS35, MSL3, MSL3B, MSX1, MTHFD2L, MVB12B, MXRA8, MYB,
MYC, MYO7B, MYRF, NAA50, NACC1, NALF2, NAP1L3, NCAM1, NDRG3, NDST2, NEDD4L, NELL2, NES, NETO1, NEURL1, NFASC, NFIX, NGEF, NIPAL4, NKX2-2, NLGN4X, NME5, NOG, NOL4L, NONO,
NOTCH1, NOVA2, NOX5, NPAS2, NPFFR2, NPRL2, NPTX1, NPTX2, NPTXR, NPY, NR1D2, NR2F1, NRBF2, NRCAM, NRP1, NRP2, NRXN2, NRXN3, NSF, NSFL1C, NT5DC2, NTF3, NTNG2, NTRK1, NTSR1,
NUDT10, NXPH2, NYNRIN, OAS2, OBSL1, OCA2, OGDHL, ONECUT2, ONECUT3, OR2W3, OR8G3, OR8G5, ORAI2, ORC5, OSBP2, OSBPL5, OSR1, OVOL1, OXTR, P2RX7, P3H3, P4HA1, P4HA2, PABPC1, PABPC4L,
PABPC5, PACSIN1, PADI3, PAICS, PALM3, PAQR5, PARP1, PARP9, PAX2, PCBD1, PCDH18, PCDH20, PCDH9, PCOLCE, PCSK9, PDAP1, PDE10A, PDE1C, PDGFC, PDGFRA, PDHA1, PDLIM4, PDPN, PDZRN3, PEG10,
PELI2, PELI3, PER2, PER3, PERP, PFKFB2, PGBD5, PGM5, PGPEP1, PHF8, PHKA1, PHKA2, PHLDA3, PI3, PID1, PIGC, PIK3C2B, PIK3R2, PILRB, PINK1, PITPNM3, PKIA, PKIB, PKMYT1, PKP1,
PLAT, PLAU, PLCG1, PLD5, PLD6, PLEKHA2, PLEKHA6, PLEKHG5, PLOD1, PLOD3, PLPP6, PLPPR5, PLTP, PLXNA2, PLXNB1, PLXNB3, PM20D1, PMEPA1, PMPCB, PNPLA6, PNPLA8, PNPO, PODXL, POLD1, POLD3,
POLM, POLR2J, POLR2J3, POLR3A, POU2F2, PPARG, PPFIA3, PPID, PPIF, PPP1R13L, PPP1R14C, PPP1R16A, PPP3CB, PPP6R1, PPP6R2, PRAC1, PRAC2, PRAME, PRDM16, PRDX2, PRDX5, PRELID3B, PREX1, PREX2, PRICKLE1,
PRIMA1, PRKCSH, PRPF31, PRPF6, PRPS2, PRR12, PRRC2C, PRSS8, PRXL2B, PSD2, PSMC2, PSME1, PTGFR, PTGR3, PTHLH, PTK7, PTN, PTPRD, PTPRN2, PTPRS, PTPRU, PTX3, PUS7, PWWP3B, PXDN,
PYGB, RAB17, RAB27B, RAB36, RAB3D, RAC2, RAD23A, RAD9A, RAI1, RAI2, RALY, RAMP1, RARB, RASA3, RASA4B, RASAL1, RASL10B, RASSF2, RASSF3, RASSF8, RBBP7, RBBP8NL, RBM25, RBP4, RDH10,
RECQL4, REEP1, REEP6, RELN, RGS14, RGS7BP, RIMS1, RIN1, RINT1, RIPK2, RIPK4, RNASE12, RNASET2, RNF103-CHMP3, RNF123, RNF144A, RNF157, RNF182, RORB, RPS24, RRAGD, RSPO2, RTKN2, RTL5, RTN4RL1,
RUNX2, S100A2, S100A9, S1PR1, SACK1F, SACM1L, SALL3, SAMD9, SAR1A, SARDH, SATB1, SCARA3, SCARF2, SCGB1D1, SCN3B, SDCCAG8, SDHAF3, SEC24C, SECTM1, SEM1, SEMA3A, SEMA6B, SEMA6D, SEMA7A, SERPINB3,
SERPINB4, SERPINB5, SERPINB7, SERPINE1, SERPINE2, SETBP1, SGCD, SH2D3A, SH3BP5L, SH3PXD2A, SH3RF3, SH3TC2, SHANK3, SHC4, SHH, SHISA2, SHISA3, SHISA8, SHISAL1, SHROOM2, SIDT1, SIGIRR, SIM2, SIMC1, SIRPA,
SIRPB1, SKI, SLC12A9, SLC16A14, SLC16A2, SLC16A9, SLC17A7, SLC1A3, SLC24A4, SLC25A13, SLC25A42, SLC26A9, SLC27A5, SLC35E1, SLC35E2B, SLC35E4, SLC35F1, SLC38A12, SLC38A3, SLC39A4, SLC43A1, SLC45A3, SLC45A4, SLC4A3, SLC52A3,
SLC6A8, SLC8B1, SLCO3A1, SLCO5A1, SLIT2, SLITRK2, SLITRK4, SLITRK5, SLITRK6, SLTM, SMAD1, SMAP2, SMARCA4, SMARCD3, SMOC1, SMOX, SMURF1, SNCA, SND1, SNN, SNX25, SNX31, SNX9, SOD2, SOX2,
SOX21, SOX7, SOX8, SOX9, SP6, SP8, SPDEF, SPEG, SPINT1, SPOCK1, SPRY1, SPTBN2, SPTLC3, SPTSSB, SRC, SRGN, SRPX, SSBP2, SSPN, SSTR5, SSU72, ST13, ST14, ST3GAL1, STAC,
STAP2, STARD7, STEAP4, STIMATE, STK32B, STK35, STK38L, STMN3, STUM, SULF2, SUPV3L1, SUSD4, SYAP1, SYK, SYNJ2, SYPL1, SYS1, SYT7, SYT9, SYTL1, SYTL2, TAC4, TAF1A, TAF6, TAFA3,
TAGLN3, TBC1D16, TBC1D9B, TBKBP1, TBX1, TBX3, TC2N, TCEA3, TCF19, TCF7, TCF7L2, TCN1, TCP1, TECPR1, TENM2, TENM3, TENM4, TES, TEX2, TEX261, TFAM, TFPI2, TGIF2, TGM2, THBS2,
THNSL1, THSD7B, TIMP3, TINAGL1, TLR2, TLR4, TM7SF3, TMEM178B, TMEM200A, TMEM221, TMEM254, TMEM255B, TMEM43, TMEM45B, TMEM47, TMEM52, TMEM70, TMEM74, TMEM9, TMEM92, TMSB15B, TMTC1, TNFRSF14, TNFRSF18, TNFRSF25,
TNFRSF6B, TNNC1, TNNI1, TNNT1, TNPO2, TNS1, TNS4, TOM1L2, TOMM34, TOMM70, TONSL, TOP1, TOP1MT, TOX3, TOX4, TPRG1L, TRAM1, TRAPPC9, TRHDE, TRIB1, TRIB2, TRIM2, TRIM29, TRIM56, TRIM58,
TRIM9, TRIP6, TRPC4AP, TRPS1, TSC22D4, TSEN2, TSHZ1, TSNARE1, TSPOAP1, TSPYL5, TSR2, TTC38, TTC7B, TTI1, TTYH2, TUBB4A, TUSC1, TWIST1, TXNIP, TYK2, UBE2QL1, UBE2V1, UCP1, ULBP2, ULBP3,
UNC13A, UNC13D, UPF3A, UQCC1, VANGL2, VASH1, VASH2, VAV3, VCAN, VCF2, VCL, VEGFC, VEPH1, VIPR1, VPS16, VPS26A, VPS28, VPS39, VPS50, WASHC2A, WDR72, WDTC1, WIPI1, WNK4, WNT5A,
WNT6, WNT7A, WNT9A, WRAP73, WSCD1, WT1, XYLB, XYLT1, YWHAB, ZBTB18, ZCCHC24, ZFPM2, ZFTRAF1, ZKSCAN5, ZMAT4, ZMIZ1, ZNF136, ZNF248, ZNF251, ZNF260, ZNF281, ZNF3, ZNF334, ZNF365, ZNF385D,
ZNF394, ZNF395, ZNF428, ZNF439, ZNF440, ZNF469, ZNF473, ZNF496, ZNF503, ZNF521, ZNF536, ZNF703, ZNF83, ZNHIT1, ZSCAN25, ZSWIM8, ZWINT

Study: GSE233647
